Organism: Homo sapiens
Source: Enrichr library LINCS L1000 Chem Pert Consensus Sigs
Set type: genes differentially expressed after treatment with a drug or compound
Resource: https://maayanlab.cloud/sigcom-lincs/#/Download

Up-regulated or higher (249):
ABCC4, ABL1, ACAT2, ACTG2, ADAMDEC1, ADAMTS1, ALOX15B, ALOX5AP, APOD, APOO, AQP1, AQP8, ARAP2, ARHGEF10, ASS1, ATF3, ATG3, BASP1, BCL3, BIRC3, BMP2, BTG1, C1QA, C1QB, CA12,
CALB2, CCL19, CCL5, CCL8, CD2, CD247, CD248, CD27, CD36, CD3D, CD3E, CD48, CD52, CD8A, CDC42EP4, CDK1, CGA, CHST2, CIT, CITED2, CKB, CLEC2B, CNN1, COL4A2, COLEC12,
COPS7A, CORO1A, COX7B, COXFA4L2, CPS1, CRABP1, CRK, CRYAB, CSF2RB, CSRP1, CST7, CXCL10, CXCL13, CXCL14, CXCL9, CYP1B1, CYP51A1, DAPK1, DES, DNAJA3, DRAM1, DUSP5, EAPP, EDN1, EFNA1,
EGLN3, EHD2, ENO3, ERG, FABP4, FABP5, FASTKD5, FBXO21, FGFBP1, FHL1, FJX1, FLNC, FOXF1, FSTL1, GAL, GALNT14, GALNT7, GAS1, GBP1, GHR, GJA1, GNLY, GPRC5C, GZMA, GZMB,
GZMK, HLA-DOB, HMG20B, HMGCS1, HOPX, HPRT1, HSPB6, HSPB8, IDO1, IGF2BP3, IGFBP2, IGFBP4, IL2RG, IL32, IMPA2, INSL3, IRF8, ITGAE, JCHAIN, JPT1, KIF14, KIF5B, KLF10, KLK11, KLK6,
KLRK1, KRT17, LAP3, LCP1, LDOC1, LGALS2, LIF, LIPG, LMO4, LPCAT1, MAGEH1, MALL, MAOA, MAOB, MAP7, MAPK1IP1L, MARCKSL1, MCL1, MGLL, MGP, MID1, MLC1, MMP19, MMP9, MRPL58,
MRPS16, MRPS7, MYBPC1, MZB1, NFATC3, NKG7, NNMT, NTS, NUDT11, NUP85, NUPR1, NXF3, NXN, OGFRL1, OLFM1, P2RX5, P3H2, PBX1, PDE4D, PDE9A, PGC, PIM2, PIP, PLA1A, PLA2G7,
PLEK, PLGRKT, PLPP1, PMP22, POU2AF1, PQBP1, PRDX4, PRKAR2B, PRKCH, PRKX, PRPS2, PRSS8, PSG5, PTPN7, RAB20, RAB9A, RAI14, RASSF2, RBM3, RBM47, RBPMS, RCN1, RELB, RFTN1, RGCC,
RHOF, RHOH, RNASE1, RRAS, RUNX3, RUVBL1, SDC3, SELENOW, SERPINB2, SFTPA2, SH3BGRL, SIRT3, SLAMF7, SLC16A1, SLC16A6, SLC1A3, SLC24A3, SLC35F2, SLC38A1, SLC6A8, SLC7A11, SLC7A8, SLCO4A1, SPARCL1, SRPX,
SUPV3L1, SUV39H1, TARP, TBL1X, TES, TESC, TFAP2C, TGFB3, TGM2, TIMM17B, TNFRSF17, TPD52, TPSAB1, TPSB2, TUBB6, TYMP, UBQLN2, UGCG, UXT, VCAM1, VPS72, VWF, WEE1, WT1

Down-regulated or lower (247):
MSX1, LGR5, TLR4, HLA-C, APOA2, GPD1L, DACT1, HLA-B, SCML1, CFI, EIF4G3, RCAN2, PIK3R1, CDH2, ADD3, CYP4F3, SCRN1, GLDC, AKR1C2, AHCY, TF, AUTS2, SLIT2, PCYOX1, WDR26,
FKBP1B, ACOX2, KCTD14, SMC1A, RTN1, AGL, PDZRN3, CLGN, AKR1C3, VLDLR, ABAT, DEFB1, CAST, GAP43, SDC2, EPHX1, GRIA2, PIGT, SERINC5, TMEM255A, AHR, ISL1, FGB, SLC2A10, SERPINA1,
PIH1D1, B3GALNT1, PPL, HSPH1, MSRB1, STMN2, SLC14A1, MXRA5, PHLDA1, TENT5A, MSL1, ACTR2, LGALS3, PITX1, ESR1, WDFY3, AAMDC, ALAD, AHSG, PAH, STAU1, VCAN, CHD7, GOLGA8A, AKR1B1,
ECHDC2, DNAJC6, EYA2, TPPP3, CFB, AMBP, GMDS, MET, TOP1, TACSTD2, CCPG1, SERPIND1, ERBB4, ANPEP, EFHC1, SCG2, HLA-F, ANKMY2, NR2F6, EPS8, FZD6, CTNNA2, GNAS, PDGFRA, TBX2,
CHI3L1, APOH, NFKB2, PKM, WFDC2, DACH1, WLS, ZC3H13, DPYD, DSP, AFP, CLEC11A, CHGB, CPNE1, HOMER2, MUC16, ZCCHC14, COL14A1, HNMT, EMX2, RAB27A, HS3ST3A1, TOX, GPSM2, LRP4,
PAK6, CNOT4, ZNF91, PLEKHS1, HNRNPD, PODXL, PBX3, GTPBP8, HAS2, MAB21L1, PAK1, PLAT, ORM1, CEMIP, OSBPL3, NPIPB3, HGF, VPS35, CLNS1A, FAXDC2, VPS13C, RUBCNL, AGT, REEP1, GATA3,
MPPED2, APOB, F7, SEC31A, TGFBI, UCP2, SERPINI1, TOX3, APOA1, XPO7, ATP6V0E2, CD302, LCN2, SLPI, RUNX1T1, PDIA6, DIRAS3, ANKRD10, DKK4, ALB, HSP90AB1, CES1, USP6NL, VTN, CPB1,
SMARCD2, GGH, DFFB, AZGP1, ASGR2, TTR, KIT, SYBU, RGS4, PCDH9, BAG6, EHBP1, UBE2C, NID1, GATM, AGTR1, CALCOCO2, SH3YL1, LRRC15, NR4A2, PERP, NAT1, SCG3, SORBS2, LRRFIP1,
PKIA, ST6GALNAC2, CPPED1, PCSK1, SPTAN1, OLFM4, ASPH, DPEP1, PLXDC1, UBA7, SCG5, UBE4A, NT5E, ERGIC3, ROBO1, FGG, PRDX2, MAP2K6, S100A2, ACKR3, CPD, PDP1, IL20RA, ZNF266, ZDHHC6,
GPC3, DYNC1I1, SERPINA5, DST, PSCA, RPS6KA1, ENOPH1, STX1A, MAN1A1, AFF1, SUN1, FRY, GLRB, CDH1, WWOX, PAM, PLEKHB1, PRKCA, AQP3, RFNG, TARBP1, TMX4

Set: 2-Aminotetralin
